CRCGN009_HEPG2_24H:J21
Homo sapiens, Harmonizome dataset Carcinogenome Chemical Perturbation Carcinogenicity Signatures

disodium 2-({4-[ethyl(3-sulfonatobenzyl)amino]phenyl}{4-[ethyl(3-sulfonatobenzyl)iminio]-2,5-cyclohexadien-1-ylidene}methyl)benzenesulfonate 5.17 um perturbation at 24 h in HEPG2 (Carcinogenome)

Set type: small molecule perturbation
Association: gene-small molecule perturbation associations by differential expression of gene following small molecule perturbation
Measurement: gene expression by L1000 assay

Increased expression (28):
- LCN2 (lipocalin 2)
- INPP4B (inositol polyphosphate-4-phosphatase type II B)
- RPL39L (ribosomal protein L39 like)
- HLA-DMA (major histocompatibility complex, class II, DM alpha)
- EPHA3 (EPH receptor A3)
- ADRB2 (adrenoceptor beta 2)
- P4HTM (prolyl 4-hydroxylase, transmembrane)
- FPGS (folylpolyglutamate synthase)
- E2F2 (E2F transcription factor 2)
- PLSCR1 (phospholipid scramblase 1)
- KIFBP (kinesin family binding protein)
- HERC6 (HECT and RLD domain containing E3 ubiquitin protein ligase family member 6)
- CIAO3 (cytosolic iron-sulfur assembly component 3)
- PNKP (polynucleotide kinase 3'-phosphatase)
- ABHD6 (abhydrolase domain containing 6, acylglycerol lipase)
- KDM5A (lysine demethylase 5A)
- MAP7 (microtubule associated protein 7)
- RXYLT1 (ribitol xylosyltransferase 1)
- TPD52L2 (TPD52 like 2)
- DIPK1A (divergent protein kinase domain 1A)
- HLA-DRA (major histocompatibility complex, class II, DR alpha)
- SAA2 (serum amyloid A2)
- TBP (TATA-box binding protein)
- SMARCD2 (SWI/SNF related BAF chromatin remodeling complex subunit D2)
- SHB (SH2 domain containing adaptor protein B)
- NR0B2 (nuclear receptor subfamily 0 group B member 2)
- POLR2I (RNA polymerase II subunit I)
- LOC112694756 (uncharaterized LOC112694756)

Decreased expression (19):
- ADI1 (acireductone dioxygenase 1)
- SLC7A5 (solute carrier family 7 member 5)
- CNDP2 (carnosine dipeptidase 2)
- FGFR4 (fibroblast growth factor receptor 4)
- PEG10 (paternally expressed 10)
- CDC20 (cell division cycle 20)
- CCNB2 (cyclin B2)
- SLC35F2 (solute carrier family 35 member F2)
- ISOC1 (isochorismatase domain containing 1)
- TLCD3A (TLC domain containing 3A)
- OXA1L (OXA1L mitochondrial inner membrane insertase)
- HERPUD1 (homocysteine inducible ER protein with ubiquitin like domain 1)
- LDHD (lactate dehydrogenase D)
- STAMBP (STAM binding protein)
- ZNF586 (zinc finger protein 586)
- GNAS (GNAS complex locus)
- LOC124907782 (dual specificity protein phosphatase 22)
- CCNH (cyclin H)
- GLOD4 (glyoxalase domain containing 4)
